PAX2 REP knockdown GSE59781
Homo sapiens, Enrichr library RNA-Seq Disease Gene and Drug Signatures from GEO

Study: GSE59781
Set type: genes differentially expressed between conditions of a GEO RNA-seq study
Resource: http://www.ncbi.nlm.nih.gov/geo/

Up-regulated or higher (496):
ALDH1B1, LMNA, PTPRF, HNRNPA3, MYBL2, NEXN, NEMP1, B4GALT1, HSP90B1, HMGB2, SDC4, TFRC, DLG5, ARHGAP21, PAFAH1B2, MAP4, COL6A2, ABCA1, FLNB, CTNNAL1, ZBTB4, MESD, EIF4G1, PVR, CLIC1,
LDLR, FTL, C6orf62, LBH, ERLIN2, FSCN1, ROCK2, HSPB1, EHD2, RAC1, MICAL2, EXOC5, HDLBP, PLEKHB2, MYADM, TFDP1, TBC1D9B, CDC42BPB, ANXA2, CD63, LRP5, CNN1, LAMC1, CD164, TFPI2,
SF3B2, TMED2, ITGA3, DUSP3, TPM3, CDK6, EIF4G2, SPECC1, TASOR, CENPF, COPZ1, CASP7, TUFT1, POLR2D, ICMT, NRAS, MAPKAP1, RSU1, VIM, MT2A, CLIC4, DDX39A, TOP2B, TENM3, ANKRD11,
CLSTN1, PDXK, OGA, KMT2A, HDGF, ECE1, CFLAR, DYSF, ETS2, ARHGEF10, FLOT2, DEPDC1, POFUT2, TMED9, ANKRD52, ATP2A2, JUN, WDR1, IGF1R, CSNK1A1, ERO1A, TNFRSF12A, GNAI2, AFF4, EPPK1,
SLC7A2, ACTB, CAPN2, CRISPLD2, TPM4, PDIA4, PLEC, MAPK1IP1L, EWSR1, AIDA, YWHAH, RUSC2, CDK14, CD59, EIF1, COL1A2, ELK4, SUMO3, TMSB10, ENAH, FGF2, BICD2, THAP12, DKK3, ILK,
NHSL3, PRUNE2, TNS3, GANAB, ATXN1, LRRK1, TPD52L2, TLN1, ATRX, ATP2B4, PRC1, FOXN3, KPNB1, ANXA3, SPARC, TMEM184B, PTPN11, NCAPD2, RAB3B, SDC2, HSPD1, YAP1, SLC26A2, TCOF1, PALM2AKAP2,
SMTN, NUFIP2, HMMR, FERMT2, PMEPA1, LPP, HEG1, COL8A1, FOXP4, CTNNA1, DSG2, INSIG1, EPB41L2, EDIL3, SGMS2, CCDC50, MEX3D, ZYX, KHNYN, COL11A1, TPM1, ERLIN1, SCD, PEA15, TACC3,
LONP1, PALLD, PDIA3, IKBIP, MT1E, SSU72, SLC9D1, GADD45A, PRMT2, ZNF146, MBNL1, FLII, AC010970, AREG, BIRC5, ENSA, CCT5, WASF2, KIF5B, TMEM123, NIN, SLC7A1, CPM, RABL6, MDK,
ARHGAP35, P4HB, AJUBA, GXYLT1, TRIOBP, ABCC3, CALU, COL5A2, ILRUN, MANF, CYP51A1, CDC50A, AKT3, F3, TRIM56, CALM1, FBLIM1, RBM3, HDAC1, NRDC, RAD23B, TXNRD1, CEMIP2, HNRNPM, CDS2,
RBM15B, CCDC80, KCTD10, NSD2, HOMER2, GDF6, ANLN, GLIPR1, SAMD4A, STK25, ZFP36L1, PNRC2, ZFHX3, PURA, CELF1, TNPO1, HNRNPDL, TGOLN2, PTPRG, RND3, RCN1, ERRFI1, KIF1C, DDX3X, FLNC,
CAV2, MSRB3, STK38, PDLIM5, CAVIN1, RTN4, NUCKS1, POGLUT3, RNF26, MRFAP1, FRMD6, SERPINE1, CD99, ZDHHC18, TMSB4X, CHML, USP22, INHBA, SLC43A2, CLIP1, CAP1, ITGB1, JADE1, ARPC5, FSTL3,
LATS2, SLC39A9, ABLIM3, GJA1, VAT1, POFUT1, OXSR1, CAV1, SPTAN1, LRP1, CHTF8, FARP1, AKAP12, CELSR1, MTCL2, TEAD1, ANXA11, PLS3, SZRD1, TGFBR1, MYL9, TGFBR2, HMGN2, FOSL2, MYH9,
CCN1, NUS1, DOCK1, NOLC1, PDIA6, CKAP4, SMS, PRSS23, ANXA1, SUN2, CSRP1, NQO1, HIPK2, NMT1, NFIC, MXRA7, WSB1, COL1A1, HSPA13, DDAH1, DUSP1, ANKRD1, USO1, OGFRL1, NACC1,
YWHAZ, FHL1, ELL2, SMC1A, ACTA2, FKBP5, EPN1, RPN1, MCFD2, SPCS3, TGFB2, AXL, UBC, RRBP1, AKT1, THBD, UNC45A, OSMR, PLEKHA2, GBP1, KRT8, PALS1, MICAL3, WWC1, MAPRE1,
LRRC8A, SERPINH1, CANX, PSMC3, TM9SF4, CALD1, PAFAH1B1, LAMB1, TPCN1, NR1D2, TLE5, KLHDC3, FXR1, FDPS, TNFAIP1, GFPT1, ATF4, STX12, TBC1D5, SLC46A3, REST, PURB, LTBR, BCL2L1, IGF2R,
ERBIN, DENND5A, GNB1, PLCB4, SHLD2, SLC39A7, DAG1, SGK1, EDN1, GNG12, EIF3F, F2R, WBP11, CDH2, FHL2, NPR3, ANXA6, TAGLN, KRT18, CSDE1, YWHAG, MAZ, FNDC3B, SLC38A2, TES,
SERINC1, TUBB6, TAF15, KLF6, CNN2, NFE2L1, PPIB, GNPDA1, EIF4A1, LOX, ZFP91, COMT, PPP1R14B, HSP90AA1, SACS, COL5A1, PPP1R18, LPCAT1, JAK1, ETS1, LASP1, EPAS1, PRDX4, G3BP2, RAD23A,
CRYZ, CTTN, YWHAE, CDC42EP3, SHISA9, GOLGA2, PEG10, COLGALT1, DSE, COTL1, FAM114A1, ATL3, PPP1R13L, ASPH, SLC44A2, ITGA5, PLIN3, NEDD4, ODC1, TUBA1B, VMP1, USP40, TUNAR, FAT1, IQGAP1,
CHST3, FLNA, KRT7, TAOK1, MTSS2, TAGLN2, LGALS1, TSPYL1, MYL6, COL4A1, TNC, GREM1, TGFB1I1, SMARCE1, CCN2, TUBA1C, PAK2, MARCKS, TRIO, VOPP1, IGFBP4, DIAPH1, ACTR3, MAP4K4, C12orf75,
STAT3, AHNAK, MSN, TPM2, LTBP2, PRRC2C, MAP1B, SLC20A2, CSNK1D, ACTN1, TFG, CAPRIN1, DROSHA, PLOD2, ADAM9, PLK2, PTTG1IP, PAWR, PCGF3, PDGFC, RPL11

Down-regulated or lower (498):
ABCF1, ACIN1, ACLY, ADAM19, AKR1B1, ALDOA, AP2M1, AP2S1, APLP2, APP, ARCN1, ARF3, ARFGAP1, ARHGEF40, ARL6IP1, ARL6IP4, ARPC1B, ASF1B, ATAD2, ATN1, ATP13A3, ATP1A1, ATP5F1A, ATP5F1B, ATP5MC3,
ATP6AP1, B2M, BCLAF1, BEX3, BICC1, BIN1, BLTP2, BNIP3, BPNT2, BSG, CALM2, CAPZB, CBFB, CBX3, CCNA2, CCND3, CCNL2, CCT2, CCT7, CCT8, CD24, CD74, CDHR1, CDK4, CDKN1C,
CDV3, CHCHD2, CHD3, CHD4, CKB, CNN3, CNOT1, CNTNAP1, COL6A1, COPA, COX4I1, COX8A, CRIM1, CRIP2, CRTAP, CSF1, CSGALNACT1, CTNNB1, CTSA, CTSD, CXCL5, CYB5B, CYBRD1, CYC1, DBN1,
DCBLD2, DDB1, DDIT4, DDX21, DDX39B, DEK, DHX15, DHX9, DICER1, DLST, DNM2, DPYSL3, DST, DYNC1H1, EBNA1BP2, EDC4, EDF1, EEF1A1, EEF1B2, EEF1G, EEF2, EFEMP1, EGFR, EIF2S3, EIF3C,
EIF3E, EIF3H, EIF3L, EIF4A3, EIF4B, EIF4EBP2, EIF4H, EIF5A, ENO1, FASN, FAU, FEN1, FGFR1, FKBP10, FN1, FNDC1, FSTL1, FUBP1, FURIN, FUS, G3BP1, G6PD, GALNT2, GAPDH, GDI2,
GFPT2, GLS, GNB2, GNS, GOLGA8A, GPI, GPRC5C, GPS1, GSR, GSTP1, GTF3C1, H1-0, H2AZ1, H2AZ2, H3-3B, HAS1, HERC2, HIF1A, HINT1, HK1, HLA-A, HLA-B, HM13, HMGA1, HMGB1,
HNRNPA0, HNRNPA1, HNRNPAB, HNRNPC, HNRNPD, HNRNPF, HNRNPH1, HNRNPK, HNRNPU, HS6ST1, HSP90AB1, HSPA1B, HSPA4, HSPA5, HSPA9, HSPG2, HTRA1, HUWE1, HYOU1, IARS1, ID2, IDS, IGFN1, IL6ST, ILF3,
INTS1, IPO5, IPO7, ITPR3, JPT2, KCNJ15, KDELR1, KHDRBS1, KHSRP, KIF20A, KPNA2, KSR1, LAMA1, LAMA5, LAMP1, LAPTM4B, LARP1, LARP4B, LDHA, LDHB, LENG8, LGALS3BP, LLGL1, LMNB2, LOXL2,
LRPPRC, LTBP3, LTBP4, LY6E, MACROH2A1, MAP7D1, MAPK1, MAPKAPK2, MARCKSL1, MAT2A, MCM2, MCM4, MCM5, MCM7, MDH1, MDH2, MEST, MFGE8, MIF, MLF2, MMP2, MRC2, MT-ATP6, MT-ATP8, MT-CO2,
MT-CO3, MT-CYB, MT-ND1, MT-ND2, MT-ND3, MT-ND4, MT-ND4L, MT-ND5, MT-ND6, MTA2, MTATP6P1, MTRNR2L1, MTRNR2L12, MTRNR2L8, MYH10, MYO1B, MYO1C, MYOF, NAP1L4, NDST1, NDUFA10, NDUFA13, NFKB2, NLGN2, NME2,
NNMT, NOC2L, NONO, NOP56, NPM1, NPTX1, NRP1, NRP2, NUCLEOLIN, NUDT21, NUP188, OBSL1, P3H2, PA2G4, PABPC1, PAICS, PAPSS1, PARP1, PBX1, PDLIM4, PFKP, PFN1, PFN2, PGAM1, PGD,
PGK1, PGRMC1, PHB2, PI4K2A, PJA2, PKM, PLAT, PLXNB2, PLXND1, POLR2A, POMP, POR, PPA1, PPIA, PPM1G, PPP1CA, PPP2CA, PPP2R1A, PPP2R1B, PRKACA, PRKDC, PRMT1, PRPF8, PRRC2A, PSME3,
PSPC1, PTK7, PTMA, PTP4A1, PTPRS, PXDN, PYGL, QARS, QSOX1, RAB10, RACK1, RANGAP1, RCOR1, RDX, RFLNA, RHOB, RIPOR1, RNASET2, RPA1, RPL10, RPL10A, RPL12, RPL13, RPL13A, RPL14,
RPL15, RPL17, RPL18, RPL18A, RPL19, RPL21, RPL22, RPL23, RPL26, RPL27, RPL27A, RPL28, RPL29, RPL3, RPL30, RPL31, RPL32, RPL34, RPL35, RPL35A, RPL36, RPL37, RPL37A, RPL38, RPL4,
RPL41, RPL5, RPL6, RPL7, RPL7A, RPL8, RPL9, RPL9P8, RPLP0, RPLP1, RPLP2, RPS10, RPS11, RPS12, RPS13, RPS14, RPS15, RPS15A, RPS16, RPS17, RPS18, RPS19, RPS2, RPS20, RPS21,
RPS23, RPS24, RPS25, RPS27, RPS27A, RPS28, RPS29, RPS3, RPS3A, RPS4X, RPS4Y1, RPS5, RPS6, RPS7, RPS8, RPS9, RPSA, RRM2, S100A6, SAA1, SAA2, SAMHD1, SAR1A, SCARB2, SCRN1,
SDC1, SDHA, SEC61A1, SEMA7A, SERBP1, SERF2, SF1, SF3B1, SF3B3, SFT2D2, SH3BP4, SHMT2, SKIC3, SKP1, SLC16A1, SLC16A3, SLC20A1, SLC25A3, SLC25A39, SLC25A5, SLC25A6, SLC43A3, SLC6A6, SLC7A5, SMARCA5,
SMIM3, SNRNP70, SNRPB, SNU13, SON, SRRM2, SRRT, SRSF7, SSR3, SSRP1, STAT1, STK24, STMN1, STT3A, SUB1, SUPT16H, SV2A, TAPBP, TCF25, TCP1, TELO2, TGFBI, TIMP2, TINAGL1, TMA7,
TMBIM6, TMEM109, TMEM132A, TMEM14B, TMEM14C, TMEM181, TNPO2, TNRC18, TOMM20, TPI1, TPT1, TRABD2A, TRIM28, TSPAN3, TTC3, TTYH3, TUBA1A, TUBB, TUBB3, TUBB4B, TUFM, TXNDC5, U2SURP, UBA1, UBA52,
UBAP2L, UBB, UBE2D3, UBE2I, UBE2S, UBFD1, UBQLN1, UGCG, UHMK1, UQCRQ, VAV2, VCAN, VDAC1, VKORC1, WNT5A, WSB2, XPO1, XRCC5, XRN2, YTHDF3, YWHAB, ZMIZ1, ZSWIM8
